Organism: Homo sapiens
Source: Harmonizome dataset Tahoe Therapeutics Tahoe 100M Perturbation Atlas
Set type: drug perturbation
Association: gene-drug perturbation associations by differential expression of gene following drug perturbation
Measurement: gene expression by RNA-seq

Increased expression (100):
- COL6A3 (collagen type VI alpha 3 chain)
- HSPA5 (heat shock protein family A (Hsp70) member 5)
- FNDC3B (fibronectin type III domain containing 3B)
- TRIO (trio Rho guanine nucleotide exchange factor)
- DST (dystonin)
- GBE1 (1,4-alpha-glucan branching enzyme 1)
- VCL (vinculin)
- PRELID2 (PRELI domain containing 2)
- CANX (calnexin)
- INTS6 (integrator complex subunit 6)
- HNRNPA2B1 (heterogeneous nuclear ribonucleoprotein A2/B1)
- PLOD2 (procollagen-lysine,2-oxoglutarate 5-dioxygenase 2)
- MAP4K4 (mitogen-activated protein kinase kinase kinase kinase 4)
- ZSWIM6 (zinc finger SWIM-type containing 6)
- AHNAK (AHNAK nucleoprotein)
- MACF1 (microtubule actin crosslinking factor 1)
- ATXN1 (ataxin 1)
- COL5A1 (collagen type V alpha 1 chain)
- GLS2 (glutaminase 2)
- KYNU (kynureninase)
- RUNX1 (RUNX family transcription factor 1)
- PDLIM5 (PDZ and LIM domain 5)
- MBD5 (methyl-CpG binding domain protein 5)
- SMAD3 (SMAD family member 3)
- MDM2 (MDM2 proto-oncogene)
- SDK1 (sidekick cell adhesion molecule 1)
- OGA (O-GlcNAcase)
- ELL2 (elongation factor for RNA polymerase II 2)
- MYOF (myoferlin)
- MICAL2 (microtubule associated monooxygenase, calponin and LIM domain containing 2)
- DSCAM (DS cell adhesion molecule)
- HSP90AB1 (heat shock protein 90 alpha family class B member 1)
- PTPRD (protein tyrosine phosphatase receptor type D)
- PLEC (plectin)
- NEDD4L (NEDD4 like E3 ubiquitin protein ligase)
- DYNC1H1 (dynein cytoplasmic 1 heavy chain 1)
- ANO6 (anoctamin 6)
- MYH9 (myosin heavy chain 9)
- IMMP2L (inner mitochondrial membrane peptidase subunit 2)
- SEL1L (SEL1L adaptor subunit of SYVN1 ubiquitin ligase)
- SLC6A6 (solute carrier family 6 member 6)
- WWTR1 (WW domain containing transcription regulator 1)
- NFE2L1 (NFE2 like bZIP transcription factor 1)
- SMURF2 (SMAD specific E3 ubiquitin protein ligase 2)
- MGAT5 (alpha-1,6-mannosylglycoprotein 6-beta-N-acetylglucosaminyltransferase)
- LOXL2 (lysyl oxidase like 2)
- HELZ (helicase with zinc finger)
- NEDD4 (NEDD4 E3 ubiquitin protein ligase)
- EFNA5 (ephrin A5)
- SMG1 (SMG1 nonsense mediated mRNA decay associated PI3K related kinase)
- SMYD3 (SET and MYND domain containing 3)
- ZBTB20 (zinc finger and BTB domain containing 20)
- CADM1 (cell adhesion molecule 1)
- BRIP1 (BRCA1 interacting DNA helicase 1)
- LOX (lysyl oxidase)
- HOOK2 (hook microtubule tethering protein 2)
- HDAC9 (histone deacetylase 9)
- ZNF638 (zinc finger protein 638)
- STK17A (serine/threonine kinase 17a)
- FAM13A (family with sequence similarity 13 member A)
- SLC7A11 (solute carrier family 7 member 11)
- ZC3HAV1 (zinc finger CCCH-type containing, antiviral 1)
- ACTN1 (actinin alpha 1)
- CLTC (clathrin heavy chain)
- TLN1 (talin 1)
- KCTD16 (potassium channel tetramerization domain containing 16)
- ANK2 (ankyrin 2)
- UBA6 (ubiquitin like modifier activating enzyme 6)
- TLE4 (TLE family member 4, transcriptional corepressor)
- PTPRM (protein tyrosine phosphatase receptor type M)
- KLF7 (KLF transcription factor 7)
- HNRNPA1 (heterogeneous nuclear ribonucleoprotein A1)
- METTL15 (methyltransferase 15, mitochondrial 12S rRNA N4-cytidine)
- VEGFA (vascular endothelial growth factor A)
- HSPA8 (heat shock protein family A (Hsp70) member 8)
- TRA2A (transformer 2 alpha homolog)
- HIVEP2 (HIVEP zinc finger 2)
- FNIP1 (folliculin interacting protein 1)
- FTL (ferritin light chain)
- PHF21A (PHD finger protein 21A)
- EXOC6B (exocyst complex component 6B)
- PPFIBP1 (PPFIB scaffold protein 1)
- FLNB (filamin B)
- ARIH1 (ariadne RBR E3 ubiquitin protein ligase 1)
- OGT (O-linked N-acetylglucosamine (GlcNAc) transferase)
- BRD2 (bromodomain containing 2)
- MPP2 (MAGUK p55 scaffold protein 2)
- PHF3 (PHD finger protein 3)
- IQGAP1 (IQ motif containing GTPase activating protein 1)
- ETS1 (ETS proto-oncogene 1, transcription factor)
- PPFIA4 (PPFI scaffold protein A4)
- HYOU1 (hypoxia up-regulated 1)
- MSN (moesin)
- CALN1 (calneuron 1)
- ANKRD17 (ankyrin repeat domain 17)
- EXOC4 (exocyst complex component 4)
- TNFRSF10B (TNF receptor superfamily member 10b)
- LDHA (lactate dehydrogenase A)
- ERRFI1 (ERBB receptor feedback inhibitor 1)
- RERE (arginine-glutamic acid dipeptide repeats)

Decreased expression (100):
VIM TMSB10 GAPDH NALF1 MT2A TPM4 HSP90B1 PTMA FN1 HLA-B HLA-A CALD1 B2M TPT1 NLGN1 TGFBI IGFBP3 IGF2 RPS6 SERPINE1 ANTXR2 NUCKS1 CLMP S100A6 P4HB
LRRFIP1 CXCL8 PDIA3 SPARC POTEF PTK2 RPL35A TOP2A ACTG1 RPS13 DTNA GNAS ENO1 SMC4 CD44 CENPF TIMP1 IGFBP5 CD99 CHCHD2 NAV1 RPS8 CA9 KDELR2 STC1
S100A9 TUBA1B SEC61G S100A10 RPL37A KPNB1 SEMA5A HIPK2 TMEM158 EIF1 CKAP4 TUBB4B PFN1 PRSS23 SEMA3A CYP1B1 RABGEF1 MKI67 ITGA2 PTPN12 TMED9 PHLDA1 RBPJ SLC14A1 RACK1
ENO2 MAP3K20 SH3BGRL3 RPL34 RPL9 LMAN1 TUBA1C OXR1 CD151 PMAIP1 CTSD CALU DGKD UBE2R2 TPI1 UBE2K SERPINE2 SLC25A37 HMGA1 CCND1 CBX3 CSTB RPL7A PTGS2 PLAUR

Gene list: Salicylic acid_H4
Salicylic acid perturbation in H4 cell line (Tahoe Therapeutics)
